Gene list: RARA knockdown 96h HA1E
Species: Homo sapiens
Database: Enrichr library L1000 Kinase and GPCR Perturbations
Set type: genes differentially expressed after knockdown, knockout, mutation or overexpression of the named gene
Resource: https://clue.io/

Up-regulated or higher (300):
AANAT, ACOT11, ACVR1B, ADAM30, ADRB1, AFF4, AGAP2, AMBN, AMPD2, ANKZF1, ARC, ARHGAP33, ARSD, ASIC3, ATXN7L1, AVPR1B, AVPR2, B3GALT1, B3GALT5, B3GNT4, BET1L, BRF1, BTN2A3P, C19orf73, C1orf50,
C22orf46P, C5AR2, CACNA1C, CACNA1E, CCDC134, CCDC40, CCDC82, CCNB1, CELF1, CEP131, CERNA1, CHRNA4, COBLL1, COLEC10, CRACDL, CRX, CRYAA, CRYBA4, CSNK1G1, CTAGE11P, DCAF13, DGCR6L, DNAJC4, DOCK5, DSTYK,
DUSP21, EFR3B, ELL, EMX1, EPHA5, EPS15L1, ESRRB, ETV2, EXOC7, FAM86B1, FAM90A1, FAS, FASLG, FBXL8, FCGR1A, FGF22, FLJ13224, FLJ20712, FN3K, FNDC11, FOXB1, FOXG1, FSHB, GALK2, GH2,
GIPR, GIT2, GLP2R, GLRA1, GNAT1, GNAZ, GOLGA2P5, GOLGA8G, GPR135, GPR173, GPR37L1, GPR6, GRIK3, GRIP1, GRM8, GUCY2D, GUCY2F, H4C7, HAND2, HCRT, HLCS, HMCES, HMHB1, HNF1A, HNF4A,
HOOK1, HOXD9, HPS1, HRH2, HRH3, HS3ST3B1, HTR1A, HUS1, ICE1, IFNA2, IGSF9B, INHBA, IQSEC3, JAK3, JPH3, JRK, KCNA1, KCNH1, KCNJ4, KCNK13, KCNK15, KDM5A, KIAA1654, KLF17P1, KLHL20,
KLK15, LAMA3, LCN1, LIM2, LIMK2, LIN37, LOC100130331, LOC100506571, LOC440792, LRFN3, LRIT1, LRRC3, LTF, LY6G6E, LZTS1, MAP2K5, MAPK11, MAPK4, MAPKBP1, MAU2, MC3R, MCHR1, MDM2, MEF2D, MGAT3,
MIP, MKRN7P, MLL4, MLLT1, MLXIP, MRTFA, MTNR1A, MUSK, MYO10, MYO3A, N4BP3, NCAPH2, NEUROG3, NFKB2, NKX2-5, NKX3-2, NOVA2, NPBWR2, NPFF, NPHP4, NR2E3, NR5A1, NTN3, ODAD2, OMP,
OPLAH, OPN1SW, OPRD1, OR10H2, OR11A1, OR7A17, OR7C1, OTOF, PARP3, PAX3, PCDHA10, PCDHA3, PCDHA5, PCDHGA11, PDGFB, PDX1, PGPEP1, PHF20L1, PHF21A, PIDD1, PIK3R4, PIWIL2, PLA2G15, PLEKHG3, PLEKHH3,
PLOD3, POFUT2, PPARA, PPBPP2, PPP1R37, PPY2P, PRKAR1B, PRKCG, PRKRIP1, PRUNE1, PSEN2, RAB40A, RAB7A, RAD51, RAP2B, RBBP9, RBM4B, RBMXL2, RETREG2, RGS12, RGS14, RGS6, RLBP1, RND3, RNF25,
RS1, RXFP3, SAP30L, SARDH, SCRT1, SERGEF, SETDB1, SGCD, SH3BP2, SHANK1, SIGLEC8, SIN3B, SIX5, SLC19A4P, SLC22A17, SLC2A4, SLC38A7, SLC49A3, SMARCC2, SNRNP35, SNTB2, SNTG2, SOCS1, SOX14, SPI1,
SPPL2B, STX6, TAAR2, TACR1, TAOK2, TAOK3, TBC1D29P, TBX1, TBX19, TCL6, TGFBRAP1, THRA, THRB, TKFC, TMEM94, TNK2, TRGV5, TRPC2, TRPC7, TRPM1, TUBG2, TUBGCP4, TULP2, URB1, VPS53,
WNT1, WNT6, WRNIP1, YJU2B, ZC2HC1C, ZC3H3, ZFP36L1, ZFTRAF1, ZFYVE26, ZKSCAN5, ZNF16, ZNF205-AS1, ZNF3, ZNF33B, ZNF343, ZNF384, ZNF460, ZNF467, ZNF550, ZNF654, ZNF668, ZNF696, ZNF771, ZNF821, ZXDB

Down-regulated or lower (300):
ZNF430, CUL2, RHEB, ABCG4, FRMD8, USP7, NPPA, GRM7, TASOR2, CLCN1, PIERCE1, RASGRF1, F2RL2, AAAS, MMP20, CNOT1, TMA16, LIMD1, EXTL3, CEP152, SLC66A1, CADM3, CES1, DZIP3, OR1A1,
SLC9A5, SPART, ATXN8OS, RPS27, PCNX1, IL17A, LIG3, RPL32, CZIB, RNGTT, RFC3, EBF2, PLK4, L2HGDH, LRAT, GPATCH4, CCNJ, RPL13A, RXYLT1, SLCO1A2, SDK2, RPS24, ACRV1, IGHG1, CST8,
TMEM212, ABCF2, PGRMC1, PRKN, RDH8, TIMM8A, CCNA2, BCKDHB, RPL19, TAPT1, CCDC87, RNASEH1, NOL10, RPS4X, KIF22, MPHOSPH6, SYK, IFNA7, CDH18, CEP97, AURKA, TEDAR, SLC38A12, OR52A1, RPL30,
ANKRD34C, RPS15A, NDST4, RUNX2, PPIL2, PHF14, PPARD, MBL1P, RPL9, PDCD2, GATB, ABI2, ARR3, IFNA4, DRC3, SMPD2, GPR107, ZNF197, CWF19L1, GSK3A, PIGO, KRTAP5-8, TRDMT1, RPL7A, HEXA-AS1,
DNAJC9, NUP88, FAM149B1, FKBP4, AGER, GFER, ARHGEF17, GJA9, SPINT3, RPS18, GOSR1, IFNA21, LOC57399, SUV39H2, SUZ12, B4GALNT1, ATP9B, MT4, AGR2, IFNA16, NCBP1, STAMBPL1, BTRC, CCN2, NUP54,
CDK5RAP1, CMKLR2, MTNR1B, BLMH, RPL5, IFNA6, PPP5C, DNA2, RPS6, ULBP1, SMARCA4, EHMT1, ONECUT1, OR7E24, GRK2, ZIC4, USP24, LLGL1, MAP6D1, USO1, SOX3, AMELY, BCCIP, ZNF639, ATP6V0A2,
STRN3, ASAP3, CKS1B, GNAT3, UGGT2, SDF2, CNGB3, BBS10, PFN1, ERP44, THSD7A, EIF2B4, LARP4B, RPL10, WWOX, GPR45, OR1F1, HSDL2, HOXA2, TRD, AZGP1P1, VARS1, SUZ12P1, RPS3, CDH15,
BUB1, RPS29, MTHFD2L, TMEM209, RPL27, RPS3A, DYRK1A, CFAP70, TAGLN, PUF60, PRORP, GABRG3, SGPL1, CLASP2, IRS4, SIRT1, PADI1, RPS12, DCC, ADAM20, SAMD14, FAM153A, PARK7, LPL, RALGAPA1,
CDC20, ZMYND11, POU6F1, PPM1G, GTF3C2, GINS3, TEX12, MRPS18C, CDKN2A, CUL3, METTL1, IL21, NUP188, GABRA6, BMPR1A, BIRC5, CCDC144A, FANCA, WDHD1, DCHS2, BTC, COX11, LRP2BP, REPS1, SLC39A9,
CALML4, PRIM1, PHF24, SSTR4, TAS2R7, NF1, MAP7D3, ZNF778, RPSA, METTL5, STARD8, RORC, COXFA4, IPO5, EFCC1, LPAR4, PRKAR2A, CDK13, CEACAM3, AURKC, PPP2R5A, FOXP3, CUL5, ANAPC1, TMEM185B,
C10orf88, RIF1, ZNF286A, JPT2, ERN2, CLDN18, GAN, CNTLN, ADAMTS8, RPLP0, IFNA17, MED13, IQCH, ATP2C1, RPL41, EEF1G, NOS1, RPS10, POLE, POLR2C, CDK5RAP2, RPL18, HNRNPA3P1, SLC5A5, ZNF208,
EXOC6B, NUP107, NIN, KSR1, UBOX5, QTMAN, PDZRN4, CDK1, DGCR11, ADAMTSL3, KRT84, TOP3A, LENEP, PSMC5, KIAA0586, FGF6, CCN1, EYA3, CYTH3, DNAJB12, MRPL20, ERCC6L, GSTT4, GEMIN2, XRCC6
